PLS3
Homo sapiens, Harmonizome dataset LINCS L1000 CMAP CRISPR Knockout Consensus Signatures

plastin 3. Plastins are a family of actin-binding proteins that are conserved throughout eukaryote evolution and expressed in most tissues of higher eukaryotes. In humans, two ubiquitous plastin isoforms (L and T) have been identified. Plastin 1 (otherwise known as Fimbrin) is a third distinct plastin isoform which is specifically expressed at high levels in the small intestine. The L isoform is expressed only in hemopoietic cell lineages, while the T isoform has been found in all other normal cells of solid tissues that have replicative potential (fibroblasts, endothelial cells, epithelial cells, melanocytes, etc.). The C-terminal 570 amino acids of the T-plastin and L-plastin proteins are 83% identical. It contains a potential calcium-binding site near the N terminus. Alternate splicing results in multiple transcript variants.[provided by RefSeq, Feb 2010] (NCBI Entrez Gene Database, 5358)

Link: https://ncbi.nlm.nih.gov/gene/5358
Set type: gene perturbation
Association: gene-gene associations by differential expression of gene A following perturbation of gene B
Measurement: gene expression by L1000 assay

Increased expression (250):
CHP1, POLE2, SIRT3, RAB4A, SKIC8, OIP5, KIF20A, ID1, TXNDC9, NUSAP1, NFKBIE, DCK, CXCL13, FASN, GLO1, SLC26A3, GINS2, TMEM106C, ACAT2, CDC7, DLGAP5, SPC25, TSPAN6, TSPAN7, RPA3,
DMAC2L, RPS5, SDHAF3, HPRT1, BIRC5, TMEM14A, CDKN3, ID4, DCXR, MAD2L1, AKR7A2, LSM2, SCD, FBXO5, AKR1C3, PEX2, PLEKHF2, CLCA1, UGT2B17, LTA4H, CETN2, FAM162A, TPD52, KRT20, DLEU1,
SGPP1, ZG16, ASF1A, DBF4, SPON1, DSCC1, TMT1A, YEATS4, CHEK1, ACYP1, GJA1, AKR7A3, NTS, ESD, CCNE2, CYCS, CCNA2, E2F8, RPRD1A, RCN2, TMEM38B, EGLN3, CTNNAL1, NEIL3, LGALS2,
TCEAL9, AURKB, HMGB3, ECI2, ADK, TMEM168, CRIP2, PTTG1, CXCL9, DHRS11, SFTPC, IFT57, HADHA, DDHD2, ITGAE, NUDT21, ASH2L, SORL1, SI, MAT2B, PBK, MS4A12, KIF11, ADH5, ATP5F1C,
HTRA1, OSGEPL1, ZBTB35, GEMIN2, FZD6, SFTPB, TRAPPC3, PXMP2, AURKA, NDUFB5, ASF1B, CCNB2, TSEN2, DHCR24, RFC5, NTAQ1, CNTNAP2, PAK1, MYO5C, OPN3, TMPO, CDC25C, TAF9B, RADX, ACTL6A,
NHERF1, MRS2, HAT1, KLHL23, PSIP1, SLC3A1, IMPA2, H2AZ2, IDH3A, NUP37, NUP85, DHFR, FABP1, ACACA, ATAD2, RWDD1, RCAN2, HOXC6, MAP2K6, CDCA4, ID3, FASTKD3, EIF4E, VBP1, KRCC1,
MSH2, GINS1, PLK1, SKP2, HPGD, PLPBP, PSPH, TIPIN, PRIM1, METTL8, SSR3, IFT52, PRKRA, GSTA4, UBE2E3, RLIG1, COL2A1, COMMD8, CEP55, KIF23, PRPF4, E2F5, ACSF2, CENPX, DAZAP2,
SLC25A5, LRP4, CDK1, NDUFB6, COMMD10, MYBL1, ADAMDEC1, HS2ST1, MRPL58, GGCT, PAICS, COG2, TMEM267, GPA33, POLR2L, SAXO6, CHKB, DCTPP1, RNASEH2A, PTP4A2, HMMR, CBR4, SCNN1A, UQCRC2, TPGS2,
VRK1, EXO1, GUCA2A, SIVA1, NIPSNAP2, TMEM165, TDP2, TIA1, MOCS2, HMGN4, MRPL3, PEX3, RPL39L, ATG5, ARL3, CRIPT, TUBGCP4, COPS4, FAHD2A, GTSE1, HELLS, RAD51, NUDT6, KIF15, CD200,
ITGB3BP, FAR2, RHOA, GATC, SEPHS1, SDHD, SHCBP1, MRTFB, PPP2R5C, ASB13, PCCB, MRPL48, PAQR3, UBE2N, TBC1D31, CLDN3, PRIM2, TMEM135, VPS72, HOPX, BORA, ALDH5A1, HNRNPA3, ZBTB5, CNOT8

Decreased expression (249):
KRT23, S100A8, IFI27, S100A9, TCN1, ATF3, AZGP1, MX1, CXCL8, CFB, IFI6, SERPINB5, FOSB, S100A12, HMOX1, TNFRSF10B, C5AR1, CXCL1, CXCL5, SPON2, AREG, ACKR3, ADAMTS1, SLC7A5, G0S2,
RASSF2, MX2, KYNU, FABP4, PROM1, IL1RN, CEBPB, MGLL, CDKN1A, ALDH1A3, ACSL1, TNFAIP6, EGR1, LTF, SERPINB2, MAP4K4, NT5E, CD163, GADD45A, CYP1B1, PDZK1IP1, ADI1, PCNA, HBEGF, IFIT1,
PFKFB3, ISG15, RNASE1, TGFBI, GDF15, HSPA1A, ANO1, KRT7, F13A1, AMIGO2, GABRP, IFIT3, DEFB1, FOSL2, P4HA2, TFF1, GNG11, INHBA, TLR4, S100P, ALOX5AP, MT1X, S100A11, MS4A4A, EGR3,
MAGEA3, CYB5R2, PHLDA1, HNMT, MAF, XAF1, INPP4B, GPR137B, ROBO1, RSAD2, FNDC3B, RRAGD, PLAT, IVNS1ABP, KLK11, LRPAP1, DDX21, NIBAN1, APOD, ANXA3, IFI44L, CRYAB, HERC6, CD36, SFRP1,
CD93, NCF2, CRISP3, PPP1R15A, PODXL, PSCA, MVP, SERPINA3, CCL20, RTN2, TIPARP, IRS2, EFNB2, CRISPLD2, SLC6A14, GABARAPL1, IL7R, MFAP5, SLC24A3, MCAM, OAS3, IER5, EEF1A2, JMJD6, ARHGEF2,
KRT15, IFI16, CXCL6, IFI44, UBE2L6, PHLDA3, KLF2, CYBB, NES, IFRD1, CHAC1, KDM5A, INAVA, KANK1, ACADVL, PMEPA1, ANKRD11, KRT14, LIF, LXN, VGLL4, IGFBP6, ZMYM2, TPM2, KLF6,
NKX3-1, SIK1, HSPB1, SCGB1D2, SCGB2A2, RND3, VWF, VCAN, NR4A1, EREG, CYRIA, PDLIM4, RAMP1, OLFM4, ACTN1, TRIM29, IL6, EPB41L3, LIMCH1, SAMSN1, SLC30A1, AHNAK2, FLNA, TFPI2, GPR183,
AQP9, CCR1, PMAIP1, SIRPA, TRIM22, TNFRSF21, RGL1, LGMN, HSPH1, AOX1, SPRR3, PALMD, MDK, JAK1, ENAH, EGFL6, CXCL2, IGF2R, AMPD2, MET, LMO2, BCL2A1, BAG3, PXDN, CNTN1,
MBL2, LOXL2, TSPYL5, HOMER2, ITGAM, OXTR, LAMP3, CSTA, GAS1, HCLS1, EPHA2, COL15A1, ITGB2, FHL2, PICALM, BRD4, MID1IP1, CLU, RRBP1, CD14, RCAN1, ASS1, MITF, PLIN2, TNFRSF1A,
CFH, ZEB2, SEC62, HSPB8, LRRFIP1, DNAJB1, ADIPOQ, KCNJ2, ELF1, STX4, ESF1, DDRGK1, TLR2, UCP2, PLTP, FILIP1L, STAT6, ITGA5, SQSTM1, ABCA1, LGR5, BTG2, VCL, BID
